# sulfadiazine-1688

Organism: Homo sapiens
Source: Harmonizome dataset CMAP Signatures of Differentially Expressed Genes for Small Molecules
Set type: small molecule perturbation
Association: gene-small molecule associations by differential expression of gene following small molecule perturbation
Measurement: gene expression by microarray

Increased expression (100):
- GPR137 (G protein-coupled receptor 137)
- SLC9A8 (solute carrier family 9 member A8)
- GOSR2 (golgi SNAP receptor complex member 2)
- MFSD11 (major facilitator superfamily domain containing 11)
- G3BP1 (G3BP stress granule assembly factor 1)
- DNAI4 (dynein axonemal intermediate chain 4)
- BAHCC1 (BAH domain and coiled-coil containing 1)
- PPP2R3A (protein phosphatase 2 regulatory subunit B''alpha)
- LMAN1 (lectin, mannose binding 1)
- MFN1 (mitofusin 1)
- ADTRP (androgen dependent TFPI regulating protein)
- CSRP2 (cysteine and glycine rich protein 2)
- CD82 (CD82 molecule)
- ASB1 (ankyrin repeat and SOCS box containing 1)
- PPP4R3A (protein phosphatase 4 regulatory subunit 3A)
- VASH2 (vasohibin 2)
- RDH11 (retinol dehydrogenase 11)
- PDCD6 (programmed cell death 6)
- PVT1 (Pvt1 oncogene)
- ZNF747 (zinc finger protein 747)
- PIK3IP1 (phosphoinositide-3-kinase interacting protein 1)
- FOXN3 (forkhead box N3)
- RNF126P1 (ring finger protein 126 pseudogene 1)
- ZC3H7B (zinc finger CCCH-type containing 7B)
- CCZ1B (CCZ1B vacuolar protein trafficking and biogenesis associated)
- AK2 (adenylate kinase 2)
- SMIM14 (small integral membrane protein 14)
- ZNF350 (zinc finger protein 350)
- ADGRG2 (adhesion G protein-coupled receptor G2)
- TUBGCP3 (tubulin gamma complex component 3)
- GRIK5 (glutamate ionotropic receptor kainate type subunit 5)
- PLK4 (polo like kinase 4)
- NFX1 (nuclear transcription factor, X-box binding 1)
- GPR27 (G protein-coupled receptor 27)
- INPP5J (inositol polyphosphate-5-phosphatase J)
- RBCK1 (RANBP2-type and C3HC4-type zinc finger containing 1)
- HAP1 (huntingtin associated protein 1)
- STRN (striatin)
- CHST8 (carbohydrate sulfotransferase 8)
- PHEX (phosphate regulating endopeptidase X-linked)
- RRAGD (Ras related GTP binding D)
- KIAA0319L (KIAA0319 like)
- SMAD3 (SMAD family member 3)
- NKTR (natural killer cell triggering receptor)
- S100A9 (S100 calcium binding protein A9)
- FUS (FUS DNA/RNA binding protein)
- PLXNB3 (plexin B3)
- CEP162 (centrosomal protein 162)
- ELOVL5 (ELOVL fatty acid elongase 5)
- PIAS1 (protein inhibitor of activated STAT 1)
- TMEM63A (transmembrane protein 63A)
- RANBP3 (RAN binding protein 3)
- DYRK3 (dual specificity tyrosine phosphorylation regulated kinase 3)
- SNX1 (sorting nexin 1)
- BIN1 (bridging integrator 1)
- PTGES (prostaglandin E synthase)
- SCUBE2 (signal peptide, CUB domain and EGF like domain containing 2)
- UBXN6 (UBX domain protein 6)
- HDAC11 (histone deacetylase 11)
- YY2 (YY2 transcription factor)
- PLAGL1 (PLAG1 like zinc finger 1)
- PML (PML nuclear body scaffold)
- STX7 (syntaxin 7)
- CASP8 (caspase 8)
- SMARCA4 (SWI/SNF related BAF chromatin remodeling complex subunit ATPase 4)
- ACTR5 (actin related protein 5)
- CAPN9 (calpain 9)
- PPP2R5C (protein phosphatase 2 regulatory subunit B'gamma)
- PHC1 (polyhomeotic homolog 1)
- COX6A2 (cytochrome c oxidase subunit 6A2)
- ABCB9 (ATP binding cassette subfamily B member 9)
- ZFP36L2 (ZFP36 like 2 zinc finger CCCH-type)
- TANC2 (tetratricopeptide repeat, ankyrin repeat and coiled-coil containing 2)
- SPIN1 (spindlin 1)
- DOCK5 (dedicator of cytokinesis 5)
- ETAA1 (ETAA1 activator of ATR kinase)
- N4BP1 (NEDD4 binding protein 1)
- SPG21 (SPG21 abhydrolase domain containing, maspardin)
- HOXB7 (homeobox B7)
- UTRN (utrophin)
- FLOT1 (flotillin 1)
- ATP2B4 (ATPase plasma membrane Ca2+ transporting 4)
- KDM4C (lysine demethylase 4C)
- NCALD (neurocalcin delta)
- NRCAM (neuronal cell adhesion molecule)
- MYOF (myoferlin)
- ZNF286A (zinc finger protein 286A)
- DCAKD (dephospho-CoA kinase domain containing)
- TLE1 (TLE family member 1, transcriptional corepressor)
- ING1 (inhibitor of growth family member 1)
- GNG4 (G protein subunit gamma 4)
- RGS14 (regulator of G protein signaling 14)
- EVA1B (eva-1 homolog B)
- TNFAIP1 (TNF alpha induced protein 1)
- H4C8 (H4 clustered histone 8)
- PPP5C (protein phosphatase 5 catalytic subunit)
- SYNGR1 (synaptogyrin 1)
- ERN2 (endoplasmic reticulum to nucleus signaling 2)
- TLK1 (tousled like kinase 1)
- GPRASP1 (G protein-coupled receptor associated sorting protein 1)

Decreased expression (98):
- ACAD10 (acyl-CoA dehydrogenase family member 10)
- ADCY6 (adenylate cyclase 6)
- ALG12 (ALG12 alpha-1,6-mannosyltransferase)
- ALKBH4 (alkB homolog 4, lysine demethylase)
- ANXA2P3 (annexin A2 pseudogene 3)
- APOD (apolipoprotein D)
- ARHGAP45 (Rho GTPase activating protein 45)
- ARMC6 (armadillo repeat containing 6)
- ARRB2 (arrestin beta 2)
- ATXN2 (ataxin 2)
- BCL9 (BCL9 transcription coactivator)
- CAPN1 (calpain 1)
- CAPN15 (calpain 15)
- CCDC9 (coiled-coil domain containing 9)
- CCNE1 (cyclin E1)
- CCNO (cyclin O)
- CHKB (choline kinase beta)
- CHST12 (carbohydrate sulfotransferase 12)
- CTSV (cathepsin V)
- CYFIP2 (cytoplasmic FMR1 interacting protein 2)
- DGCR11 (DiGeorge syndrome critical region gene 11)
- DHX35 (DEAH-box helicase 35)
- DUSP8 (dual specificity phosphatase 8)
- EFHD2 (EF-hand domain family member D2)
- ELOVL4 (ELOVL fatty acid elongase 4)
- EPHA2 (EPH receptor A2)
- FANCC (FA complementation group C)
- FLJ22184
- GALK1 (galactokinase 1)
- GALT (galactose-1-phosphate uridylyltransferase)
- GFPT2 (glutamine--fructose-6-phosphate transaminase 2)
- GIT1 (GIT ArfGAP 1)
- GLI3 (GLI family zinc finger 3)
- GNB1L (G protein subunit beta 1 like)
- GSTA4 (glutathione S-transferase alpha 4)
- HLA-J (major histocompatibility complex, class I, J (pseudogene))
- HSD17B1 (hydroxysteroid 17-beta dehydrogenase 1)
- IFIT5 (interferon induced protein with tetratricopeptide repeats 5)
- IGFBP2 (insulin like growth factor binding protein 2)
- IL17RA (interleukin 17 receptor A)
- KDM5C (lysine demethylase 5C)
- LAMB3 (laminin subunit beta 3)
- MICAL1 (microtubule associated monooxygenase, calponin and LIM domain containing 1)
- MPI (mannose phosphate isomerase)
- MTERF1 (mitochondrial transcription termination factor 1)
- MXD3 (MAX dimerization protein 3)
- MYH9 (myosin heavy chain 9)
- NPIPB15 (nuclear pore complex interacting protein family member B15)
- NPY1R (neuropeptide Y receptor Y1)
- NR1H2 (nuclear receptor subfamily 1 group H member 2)
- NRSN2 (neurensin 2)
- NUDT2 (nudix hydrolase 2)
- OCEL1 (occludin/ELL domain containing 1)
- OR7E156P (olfactory receptor family 7 subfamily E member 156 pseudogene)
- PACSIN3 (protein kinase C and casein kinase substrate in neurons 3)
- PGP (phosphoglycolate phosphatase)
- PLA2G15 (phospholipase A2 group XV)
- PLEKHA6 (pleckstrin homology domain containing A6)
- PODXL2 (podocalyxin like 2)
- PPM1F (protein phosphatase, Mg2+/Mn2+ dependent 1F)
- PSKH1 (protein serine kinase H1)
- RASSF1 (Ras association domain family member 1)
- RBM38 (RNA binding motif protein 38)
- RTL10 (retrotransposon Gag like 10)
- S100A4 (S100 calcium binding protein A4)
- SCAMP5 (secretory carrier membrane protein 5)
- SH2D4A (SH2 domain containing 4A)
- SIRT6 (sirtuin 6)
- SLC20A2 (solute carrier family 20 member 2)
- SLC37A1 (solute carrier family 37 member 1)
- SMPDL3B (sphingomyelin phosphodiesterase acid like 3B)
- SNAP29 (synaptosome associated protein 29)
- SOX12 (SRY-box transcription factor 12)
- SOX3 (SRY-box transcription factor 3)
- SPSB1 (splA/ryanodine receptor domain and SOCS box containing 1)
- STX5 (syntaxin 5)
- TET3 (tet methylcytosine dioxygenase 3)
- THRAP3 (thyroid hormone receptor associated protein 3)
- TIMM50 (translocase of inner mitochondrial membrane 50)
- TKFC (triokinase and FMN cyclase)
- TLE5 (TLE family member 5, transcriptional modulator)
- TMUB2 (transmembrane and ubiquitin like domain containing 2)
- TPRA1 (transmembrane protein adipocyte associated 1)
- TRAPPC14 (trafficking protein particle complex subunit 14)
- TRIM5 (tripartite motif containing 5)
- TRPC4AP (transient receptor potential cation channel subfamily C member 4 associated protein)
- USP20 (ubiquitin specific peptidase 20)
- XAB2 (XPA binding protein 2)
- XRCC2 (X-ray repair cross complementing 2)
- XRCC3 (X-ray repair cross complementing 3)
- YEATS2 (YEATS domain containing 2)
- ZMAT5 (zinc finger matrin-type 5)
- ZNF205 (zinc finger protein 205)
- ZNF408 (zinc finger protein 408)
- ZNF573 (zinc finger protein 573)
- ZNF574 (zinc finger protein 574)
- ZNF768 (zinc finger protein 768)
- ZNF8 (zinc finger protein 8)
